XPO1
Homo sapiens, CM4AI KOLF21J CRISPRi Gene Perturbation Atlas, Harmonizome

Up-regulated genes (263):
CNR2, ANKRD53, MTREX, THADA, BRINP2, TPTE2, GBA3, CD28, ATRN, ALDH8A1, TMEM229B, TMEM212, CCR3, TDRD10, DSG1, SPINT4, MUC6, BEX3, IL40, PIGS, TPPP3, MAEL, MAP4, NSDHL, SUN3,
PLK5, SLC22A31, TMPRSS11A, ANKRD61, NPR3, IL17C, DLL4, GRAPL, CIMAP1C, ANKRD7, HLA-DRB1, SLC25A34, SCNN1B, GARIN1A, PF4, ALOXE3, DEPP1, RPS15, TMEM132E, MKS1, CYP27B1, BCL2L15, COL9A2, SMS, CPO,
SIRAL2, IDUA, SCN2A, CLEC20A, BAALC, OC90, NPIPA6, PCDHGB5, GPR85, PJVK, CRYGB, NONO, UBTF, EXOC1L, C6orf118, PTPRC, FAM194C, ABCC11, NANOS2, ETV7, C16orf78, C7orf25, BTBD19, SHC2, GPR68,
CA12, HLA-G, KLK5, SLCO1B1, CCDC39, TRRAP, MYB, ELL3, TAFA1, POLR2J3, H3C6, ADGRV1, PDILT, BTN3A1, DAND5, CCDC152, MROH6, COL4A6, SMOC2, INTS2, C11orf24, DVL3, EXOC3L4, ACP6, UPP2,
ARHGAP27, IZUMO4, EIF5A2, LRRIQ1, SLC7A14, RNF128, CMTM2, NWD1, WFDC8, OR2AT4, DCX, MUC4, ENPP6, CLIC3, EMP3, MITF, SCIMP, RFX4, CSNK1A1, NDRG2, SCARA3, PSORS1C1, DNAJC22, FLT4, GLRA1,
ZMIZ2, GALR2, SLC25A24, KLK7, ABRA, TBX20, ERC1, CYP3A4, BTC, PCSK1, NPIPA8, CNTN1, KCNJ2, SIM2, TICAM2, TMPRSS11D, TRPM2, MYOT, PTPN18, KCNH1, ZNF98, RAX, ATP6V1B1, RASGRP3, RAP1GAP,
CLIC5, XK, LOC124903233, IL1B, SLC22A4, ADAM23, TMEM82, ZNF439, NME8, TGM4, FOXC1, SPATA16, RNF227, KCNK4, ISLR, CDC42, IFITM10, CFAP99, ARSI, CFAP47, LGR5, ABCD1, PPP5C, KYNU, HHIPL2,
P2RX7, CYP4B1, PDYN, MDN1, TLE6, TMSB15A, PCNT, TIGD3, RNASE1, KCNU1, CCDC88B, ROPN1L, BAIAP3, SULT1A1, STMND1, MICAL2, RUMY3, NGEF, ZFYVE28, AMY2B, CECR2, KCNE4, TMC8, ANKEF1, EPO,
OR2A14, VAT1, MYO7A, GREM2, SLC45A2, PCDHGA9, IFNE, TSNAXIP1, B3GALT2, SLC11A1, PHEX, ICAM5, CHRNB3, C1orf202, GJB4, POU2F3, MOBP, CXCL13, RBM44, CORIN, CPOX, FOXRED2, ERV3-1, ECE2, SERTAD1,
KCNK5, TAS2R42, SMPDL3A, HNMT, ATL2, KCNA5, DRC10, PAPOLB, C10orf105, IL17D, NDUFB1, KLHL18, SULT2B1, MEIS2, AKAP14, ARL14EPL, WNT9B, TPPP, SERTM1, DUXB, NT5C1B, NIPAL4, GSTM2, RET, SMIM22,
PLXND1, MANSC1, OR2AG2, DRD2, FCGR2A, SPDEF, BTBD9, IL4I1, DEFB131B, DYDC1, ARPC2, CAD, RAD9B
